Gene set: CLINT1
Species: Homo sapiens
Database: Harmonizome dataset CM4AI KOLF21J CRISPRi Gene Perturbation Atlas
Description: clathrin interactor 1. This gene encodes a protein with similarity to the epsin family of endocytic adapter proteins. The encoded protein interacts with clathrin, the adapter protein AP-1 and phosphoinositides. This protein may be involved in the formation of clathrin coated vesicles and trafficking between the trans-Golgi network and endosomes. Mutations in this gene are associated with a susceptibility to schizophrenia and psychotic disorders. Alternate splicing results in multiple transcript variants. [provided by RefSeq, Sep 2010] (NCBI Entrez Gene Database, 9685)
Set type: gene perturbation
Association: gene-gene perturbation associations by differential expression of gene A following perturbation of gene B
Measurement: gene expression by RNA-seq

Increased expression (305):
ZNF285, PACS2, SH2D7, PTAFR, CSTL1, KCNJ2, SLC16A8, CSMD3, PNISR, SCNN1G, KCNMB1, GPR26, FLI1, SPINT3, AFM, CASP4, RAX, ABCC9, CD96, NPAP1, CHRND, SCGN, GIP, SCN2A, SLC46A2,
BTN1A1, PPBP, C5orf63, GFRA3, PON1, CA1, TCAF2, BRINP2, ALDH8A1, CAMK1G, ACRBP, RNASE6, ST8SIA4, TMEM220, EBI3, SPDEF, GRM2, HIGD1B, MADCAM1, DCST1, LOXL4, SPAG6, HES2, TNFSF9, GCKR,
BHLHE40, CACNG1, FSCN3, SHISA7, LCN15, GLRA3, SLC28A2, SPINK14, MMP28, KLHDC8B, CPLX1, ASGR2, OR51I1, LRRC8C-DT, HAO2, PTH1R, PCDHGA9, GBP1, FDXACB1, PDF, SLC2A2, LMNTD1, TMPRSS6, NEURL2, IFIT1B,
RAB36, TSPAN1, GIPC3, ACP3, DEPP1, CIMAP1B, H2BK1, SMIM43, H3C14, ACP4, CFAP276, MEIOSIN, CATSPERZ, ATP5MGL, MPIG6B, CFAP141, SPATA46, PLAAT4, SPATA22, ARMCX5-GPRASP2, SMTNL2, ANXA10, POLR2J2, PYDC1, PANX2,
TUBA3D, EXOC1L, C1orf87, RHOXF2, RS1, DNAI1, CPNE5, FAM3D, USH1G, NPIPB9, HLA-DRA, OR2A14, TRPA1, CLEC6A, MLANA, CNTN6, GPR83, PABPC1L2A, MTMR11, PLB1, KCNT1, PRRT4, KLRF1, MIP, NHLRC1,
IL4I1, DNAH8, VAX2, AICDA, BTNL8, DKKL1, NMT1, GABRB3, DHH, KLHL6, C8G, ARR3, TTLL10, ZNF703, SLC4A7, KRTAP5-11, RSAD2, TMEM31, PRSS38, MRLN, SIGLEC11, ZGLP1, RAD21L1, CRYBA2, EGR2,
FBXO40, SPATA45, RUMY3, PCDHGA7, TTC9B, ODF1, HTR1A, ALDH3B1, HSD17B1, CCDC27, GTF3C1, SULT2A1, ISLR, KRT222, GET4, PLA1A, EMILIN1, ZNF547, PCDH17, CAMK2A, BRWD1, WFDC1, CGB7, CABP5, ADAM21,
ERAL1, TLCD2, CXorf58, ACTR3C, SCN3B, ABCA13, LPAR5, SP140L, ABHD1, DENND2D, ADRA2A, CHAD, GSDMA, GOLGA8T, HTR4, TMEM156, ARL6IP1, CACNA2D4, GOLGA8N, SLC8A3, BCAS1, CETP, CCNA1, LAMB4, GPR68,
RORC, LOXHD1, RIN1, CYP2D6, GPR50, ZNF671, PLA2G4B, CITED1, IER5L, FAIM2, KCNA5, ALAS2, OPTC, FLRT3, OR13A1, GPR146, MCIDAS, DENND11, LLPH, KANSL1L, TRIM17, GSAP, SRR, COL6A1, FN3KRP,
GPR157, C5, SLC8A2, CD52, TULP2, LINC02798, CCDC63, RORA, SNRNP27, SPATS2, TAMM41, COP1, WWC3, CYB5R5, DNAJC4, B4GALT2, FURIN, PCP4, LRCH4, PLAGL1, CAT, MEF2A, RGPD2, MOB2, DBN1,
DCAF11, SIN3B, NDUFC1, AKAP6, NLRP1, POU4F1, SLC13A3, AHCY, PKIG, TTI1, CEP350, DVL3, NOSTRIN, SLC38A6, BRD1, B3GALT6, CTDNEP1, GLT8D2, SERP1, GEM, UVSSA, RNH1, BRD10, ZMYM4, USP16,
EFL1, GTF2H1, ARHGAP44, LCA5, YJU2, RNF7, PMPCA, KSR2, SMAD7, TMED4, CRIPTO3, CCDC6, CLIC6, PHPT1, TOX, SYK, MBIP, SGSM3, CCDC74B, MAD1L1, BLVRB, CRNKL1, CTTNBP2, CDK9, MINDY4,
NOL8, HACE1, UNC13B, TMEM125, PACSIN3

Decreased expression (133):
HSPA4L, NSF, CD82, CALB2, IDNK, KIAA1614, CDHR2, SPC25, PLBD1, DRG1, SLC41A1, IKBKE, HSF2BP, PDZD7, PMFBP1, KIAA2012, BEST2, C3, ACSM1, APOB, CMTM1, PCDHB4, ATXN7L2, SENP1, TMC3,
SOX21, ATG9B, CACNA1G, COX6B2, IRF9, IDO2, SLC34A2, CNTN5, GCNT7, SHISAL2A, SCN4B, SIGLEC10, IDI2, PHETA2, SPATA16, C2orf81, MAP1A, ANO3, EMP1, EPCAM, ADAM8, TCEA3, PIRT, CDH15, NLRC5,
CAMK2B, SLC22A1, WDR13, FAM168B, MIGA2, SYNCRIP, TOP1MT, BCAP29, TAB1, CLINT1, SLC43A3, GMFB, SCART1, BRME1, PPHLN1, ID2, HAPSTR1, NAA38, HIVEP2, HIBADH, RNF157, EMC7, C1orf21, SURF6, XYLB,
PRR14, APC2, SVIP, ZNF408, FRMD6, ITGA6, FRMD5, ZBTB24, RCC1, CCDC39, NEURL1, HLTF, LYPD6, DUSP12, TPST2, EPHA7, SRP54, STK3, ITGA2, SAE1, PHLPP2, HOMER3, TOM1L2, PPP2R5D, HTR2B,
THBS3, SPAG1, DUT, ZNF292, PPP1R10, IL13RA1, AQP11, SOHLH2, PARN, GMPS, THOC6, ENDOV, ZNF66, KAT6A, PSPC1, UBE2Q1, TANC1, HOMER1, PTDSS1, NMI, CLN8, SDHAF3, RPRM, TNPO2, SMIM20,
ACTR1B, EIF2A, CAMLG, SAP130, ERCC6L, PGBD2, HS3ST5, C1RL
